Organism: Homo sapiens
Source: Enrichr library LINCS L1000 Chem Pert
Set type: genes differentially expressed after treatment with a drug or compound
Resource: https://clue.io/

Up-regulated or higher (90):
MFNG, NVL, L1CAM, ATAD2, ALDOA, DLEC1, GMNN, PWP1, DTX2, AKT1, CD81, H2BC8, ADGRE5, ALDH9A1, ANKRD12, DNAJC6, EYA2, RTN3, CLN5, PTGDR, DNMT1, LIN7A, ZWINT, NNT, TCF12,
CFAP68, PRR14, CDKN2D, KLHL20, DPT, DOCK6, QKI, IDUA, GNG5, CNOT6, IGFBP1, MIA2, CAPRIN1, JMJD7, KCNQ2, NALF2, EPS8, INVS, IL22RA1, IL27RA, HUNK, CAPN10, NPM1, ADRA1A, ATP2B1,
ZNF492, BMAL1, FERMT2, DCAF11, ILF2, HLA-DRA, RNF34, AKAP13, ALOX5AP, COPS7B, CLEC1B, ITGA2B, DBI, COPS8, HUS1, IL17RC, RFC5, HTR5A, SYNRG, LONP2, TANC2, APMAP, CXCR5, NPBWR2, FZD9,
ELOB, HBS1L, NAV2, PRPSAP2, KAT8, ZWILCH, MLEC, IFI44L, CDC14A, DDX4, ARHGEF18, CUL4B, AK2, ARHGEF16, CCL17

Down-regulated or lower (22):
AKR1C1, ANKRD36BP2, ATP6V0E1, BABAM2, BCKDK, C9, CAT, DEPDC5, DNTTIP2, DTNB, EED, ESRP2, ESRRA, EVA1B, GAP43, GFRA2, JMJD6, MYCBP, NRIP1, OXCT1, STAT5B, ZNF91

Gene set: CPC014 PC3 24H-dm-100-10.0
